# CPC001 HCC515 24H-zd 7155 hydrochloride-10.0

Organism: Homo sapiens
Source: Enrichr library LINCS L1000 Chem Pert
Set type: genes differentially expressed after treatment with a drug or compound
Resource: https://clue.io/

Up-regulated or higher (104):
ABHD6, ACD, AOX1, APMAP, ARID4B, ASB4, BICD2, BRD3OS, CAD, CAST, CCDC30, CDH3, CDK7, COL4A3, CTSE, DBI, DDX4, DNMT1, DTNA, FBXO24, FOXM1, FSD1, GCLC, GNG5, GOLT1B,
GTPBP8, H2BC8, HAVCR1, HEATR1, HLA-DRA, IER3, IFT81, IGF1R, IGHM, IGHMBP2, INF2, IQGAP1, ITGA2B, ITGB1BP1, KARS1, KAT7, KBTBD11, KCNJ5, KHDRBS3, KIF22, KLK8, KRT18, LGALS8, LGR4, LMX1B,
LY75, MAB21L1, MAGI1, MARS1, MOCS2, MOG, MPP3, MPZL1, NEUROD6, NFKBIB, NPEPL1, NPHP4, NPM1, NPR1, NRXN2, P2RY13, PPP1R14B, PRKX, PTMA, REEP4, RELB, RGS9, RPA1, RPAIN, RREB1,
RRN3P1, RTN3, SEC63, SFRP1, SHTN1, SOX11, STK17A, SYT1, SYT11, TACR2, TAFAZZIN, TAPBPL, TAX1BP1, TBC1D1, TBX10, TCP10L, TIMP3, TJAP1, TM4SF1, TM6SF1, TSKU, VAMP2, VAMP4, WNT6, WSB1,
XPNPEP1, YME1L1, ZNF10, ZNF33B

Down-regulated or lower (91):
CLN5, DEPDC5, CSTF1, ASGR2, CLDN7, APOC4, CENPS, HFE, EDEM2, DHRS2, ZNF862, ZNF91, ATF4, RNH1, DNAAF2, GOLGB1, CRB1, LYRM1, ARFIP1, FAM163A, AKR1C1, SLC2A6, ALX3, CEBPE, HSD17B12,
BCAT1, ATP6V0A2, ARL2BP, KDELR2, EXT2, ARID1A, ABCC3, GPX1, FKBP8, ATP2C1, CCDC40, AGK, GABRA4, DCP1A, CCDC33, CATSPERG, ABCF3, ABCD1, CASP2, HTR3A, BACH1, DCPS, BRCA2, NTRK2, ARHGAP35,
GUCY1B1, DICER1, PRKAR1B, EVA1B, COL11A2, ZNF287, DLEC1, KCNJ5, FDFT1, EGFR, NOP14-AS1, CIB2, PARP2, FDPS, CXCL13, BABAM2, ENPP2, CASP10, ATXN7L1, QTMAN, HMGN2, ERBB3, EGR4, VPS28, NXT1,
ACACB, CPNE6, BCLAF1, PGRMC1, CLDN18, BAD, C6orf62, EPB41L1, CCDC22, BAHD1, FADS1, CACNA1A, ABHD5, BLNK, APEH, AQP8
